CPC009 PC3 24H-BRD-K00313977-10.0
Homo sapiens, Enrichr library LINCS L1000 Chem Pert

Set type: genes differentially expressed after treatment with a drug or compound
Resource: https://clue.io/

Up-regulated or higher (21):
KDM5A, RAD50, ZMIZ1, BCL7A, WSB2, CST8, EI24, ITCH, PSMB5, LEPR, NOL7, PLEKHH3, C6orf62, RAB11FIP2, ATXN1, WNT7A, ADCYAP1, FBXO9, RAB3GAP2, TAF1A, P4HA2

Down-regulated or lower (60):
CDC27, GPR161, BATF, CLEC16A, RUVBL1, CHMP7, AKTIP, MVB12B, FBXO11, CARD10, FOXG1, TERF2IP, HCG4, APC2, CD55, RGCC, HNRNPH3, CALHM2, HSPH1, CDKN2D, GTF2A2, C5, DNAJC9, ACOX1, DDB1,
INTS3, CHN2, LAMB4, GHR, XK, AURKA, ATF1, MACF1, FIS1, RETREG2, TAPBPL, CELF2, ZDHHC6, CLEC1B, GAPDH, NUP133, FGFR3, AAGAB, AKT1, KAZN, TDRD3, ATXN7L1, CLTA, MEF2C, ALDH9A1,
EML3, CREB1, KNL1, TP53BP2, FOSL1, AASDHPPT, STXBP2, TATDN2, CD53, CDC42EP1
